Gene list: tanespimycin-2685
Species: Homo sapiens
Database: Harmonizome dataset CMAP Signatures of Differentially Expressed Genes for Small Molecules
Set type: small molecule perturbation
Association: gene-small molecule associations by differential expression of gene following small molecule perturbation
Measurement: gene expression by microarray

Increased expression (100):
AASS, ABHD3, ACOX1, ACSM1, ACSM3, AHSA1, ANXA1, BAG3, BLZF1, CACYBP, CAP2, CASP1, CCNG2, CD84, CEACAM7, CENPO, CEP135, CES3, CHORDC1, CNGB3, COL19A1, CREM, CRYZ, DCAF15, DGKE,
DNAJA1, DNAJB1, DNAJB4, DUX4L8, EED, EGR4, FAM13A, FAS, FBXO40, FCGR2A, FLOT1, FOXO4, GALNT3, GTF3C3, GZMK, HIBCH, HOXD10, HSPA2, HSPA4L, HSPB1, HSPH1, IBA57, IL1R1, IL1R2, IL6ST,
KCND3, KCNE2, KCNJ15, KCTD20, KYNU, LEP, MAU2, MBNL2, MBOAT7, MCTP2, MED14, MNMIP1, MOB3B, MOXD1, MS4A6A, MTCL2, MYO10, NMUR1, NPTXR, NR4A2, P4HA2, PACRG, PAPSS2, PDE4B, PDE4DIP,
PHACTR1, PIR, PLSCR1, PPID, PPP1R2C, PRKACB, SDHB, SERPINH1, SIPA1L1, SLC12A7, SMC1A, SPATS2L, SRPK3, ST13, STIP1, STON1, TAPT1, THBS1, TNFRSF11B, TNP2, TSPAN2, TUBA4B, ZBTB38, ZNF337, ZNF415

Decreased expression (99):
ADRB2, AEN, ARHGAP10, ARMCX4, ARPC5L, BAHCC1, BATF3, BBC3, BPHL, CCDC86, CCNE1, CD14, CD79B, CDKN1A, CDR2L, CHAC1, CHST10, CHST12, DDN, DDX31, DHRS11, EEF1AKMT3, EHD4, ELMO3, ENDOG,
FAAP100, FAM86B1, FJX1, FOSB, GFOD1, HMGA2, HRAS, ICAM4, IDI2-AS1, IER2, IGFBP2, INHBE, KIF21B, KLF3, LIG4, LONRF3, LTB, LY6E, MAT2A, MOCS3, MRM1, MYBL1, MYC, NCF1C, NNAT,
NR1D2, OLR1, P2RY11, PDZD7, PGP, PIM1, PLCB3, PRDM13, PTGES2, PTRH2, PUS1, PUS7, PYCR3, PYGB, RBFOX1, REXO4, RGS16, RGS19, RNF122, RNF19B, RRP9, SETD6, SLC16A4, SLC1A5, SPACA9,
SPATA2L, SPRY1, STC2, STRA13, TAF4B, TCTA, TERT, TEX2, TIPARP, TMEM177, TMEM223, TMEM268, TNF, TNFRSF12A, TNFRSF21, TRIB3, UBIAD1, UNC13B, VN1R1, WNT10B, WT1-AS, ZNF76, ZNF768, ZXDC
